Clofazimine
Homo sapiens, Enrichr library LINCS L1000 Chem Pert Consensus Sigs

Set type: genes differentially expressed after treatment with a drug or compound
Resource: https://maayanlab.cloud/sigcom-lincs/#/Download

Up-regulated or higher (246):
ACOX2, ADCY1, ADH1B, ADH5, ADM, ADORA2B, AKR7A2, AKT3, ALCAM, ALDH2, ALDH6A1, ALOX5, AMIGO2, AOX1, APLP2, ARNT2, ASNS, ASPH, ATP9A, AURKB, AUTS2, AXL, BDNF, BMP7, CA2,
CADM1, CARMIL1, CD1E, CD55, CEACAM5, CEACAM6, CEBPB, CEMIP, CEP170, CHAC1, CHGB, CHN1, CKAP4, CNN2, COL10A1, COMT, COQ8A, COTL1, CREB3L2, CRISPLD2, CSK, CST1, CXCL8, CYB5A, CYP39A1,
CYP4F3, CYTIP, DACH1, DDIT4, DEFA5, DHCR24, DKK3, DMAC2L, DNAJA3, DOCK9, DPYSL3, DST, DTX4, E2F2, EDEM1, EIF5A, EMP2, EPB41L4B, EPHX1, EPS8, EREG, EVI2A, F3, F5, FAM114A1,
FKBP11, FNDC3B, FOXF1, FOXN3, FRY, FTH1, G0S2, GBE1, GNAS, GNE, GNG11, GOLPH3L, GOLT1B, GPNMB, GPR137B, GPRASP1, GPSM2, GPX2, GREM1, GRK5, GSE1, HERPUD1, HK2, HMGA1, HNMT,
HPCAL1, ICA1, ID1, IFRD2, IKBKE, IKZF1, IL20RA, IL7R, INA, INHBB, INSIG1, INSM1, ITPKB, JADE2, KCNS3, KRT23, KRT7, KYNU, L1TD1, LEFTY1, LPXN, LRIG1, LRP8, LTBP1, LXN,
LY6E, MAP7, MBTPS1, MGLL, MICAL2, MID1IP1, MLPH, MMP3, MOXD1, MS4A1, MTHFD1, MTMR11, NAV2, NEBL, NEK2, NMU, NR4A2, NTS, NUAK1, NUSAP1, NVL, PAH, PAPSS2, PCCA, PCDH9,
PCK2, PCSK1, PGM3, PHACTR2, PHGDH, PID1, PLCB4, PLIN2, PLPP2, PON3, PPARG, PPFIBP2, PPOX, PPP2R5C, PPP3CA, PRDX2, PSAT1, PTGIS, PTPRO, PTX3, QSOX1, RBM3, RGCC, RGS13, RND3,
ROBO1, RUBCNL, SATB2, SCD, SCG5, SCNN1A, SDC1, SEC31A, SEC62, SEMA3C, SEMA5A, SERINC5, SERPINF1, SFRP1, SFTPA2, SH3BP4, SHMT2, SHROOM2, SLC30A1, SLC35D1, SLC38A1, SLC38A2, SLC39A8, SLC7A1, SLC7A11,
SLC7A5, SLCO3A1, SNAP25, SORL1, SPINK4, SPP1, SRD5A1, SRPRA, ST18, ST6GAL1, STAR, STAT6, STC1, STIMATE, SUSD4, SV2B, SYNJ2, SYT1, TBC1D5, TDP2, TFF1, TFF3, TFPI2, TGFBI, THBS2,
TIMM9, TKT, TMEM158, TMEM63A, TNS3, TOMM20, TOX3, TPCN1, TRIB3, TSPYL5, TXNDC9, UGDH, VIPR1, VSNL1, WNT5A, ZBTB18, ZCCHC14, ZFAND1, ZHX2, ZNF623, ZNF804A

Down-regulated or lower (248):
CYTL1, GZMA, SLC5A6, ODAM, IL2RG, VNN1, CD34, ADAM8, STON1, FEZ2, ESR1, CD8A, TXNIP, LIMA1, CHRDL1, CTSG, PLVAP, DUSP2, AKAP12, EYA1, ABCB1, PEG10, SULT1C2, CETN2, FAM107A,
CYP1B1, PCSK1N, F8, MRPS16, TPST2, LGALSL, ZBTB16, PAX8, NCKAP1, KLK11, GYS1, GNA13, NHERF1, HSPB1, TCEAL1, EED, NCKAP1L, CSRP2, COL3A1, CCDC86, RCBTB2, GALNT14, CTSW, CRIP1, ISLR,
S100A9, GIMAP6, ALOX5AP, PDE4D, KLK10, TNF, STAB1, TLR4, FCGBP, ARMCX6, TARBP1, HSD17B11, ATP5PF, ITGAE, MAFB, HBB, CDC42, FERMT2, POLR2L, TARP, SIGLEC1, GPM6B, IL13RA2, UBL5, GPX7,
ID4, RCAN1, FABP5, TYMP, CALD1, RAP2C, AHDC1, IGLL1, MLF1, CCND2, FHL1, FAM234B, DNAJC9, RAMP1, PCOLCE2, F13A1, SGCB, EFNB2, SIRT3, TMEM185B, IFI6, KLF6, ACTC1, ITGAV, HOXC6,
ANGPT2, FAM110B, GNG10, DUSP5, STUB1, ADNP2, CASP10, MMP10, GNAI1, RBP1, SLC2A5, ZNF185, GIMAP4, NKG7, FAR2, HOPX, DNM1L, SOS1, MXRA5, JPT1, PRF1, GOLM1, KCNMB1, SPRY1, CASP7,
COG7, RPP38, ZBED2, IFI44L, NCF4, CHPT1, LCP2, TNFRSF25, SMAD1, CPVL, SIX2, GAS1, KLK7, ADAMTS1, DES, ZSWIM8, RHOA, B3GNT2, PRKCB, CD3D, PALMD, RALGDS, SPINK2, PLEKHO1, LMO4,
BTG3, PRKCQ, MCAM, LGALS1, RNF167, PRSS21, IFI27, KRT16, CYP1A1, EIF5, RGL1, CKB, DYSF, IFI44, REEP1, FABP7, ACTA2, TAF10, KLK5, ZIC1, B4GALT5, CRABP2, CA9, ZFP36L1, RHOB,
ABCC5, RNF11, ISG15, SLC2A3, RHOC, SSBP2, GJA1, JAK1, CYCS, FCER1G, ARHGAP17, MRPS15, MGP, AHNAK, HSPB8, FLNA, FNBP1, SLC1A3, ITGAM, METRN, UBA6, MXRA7, KRT14, PRUNE2, LY6D,
GZMB, SYNM, KLF10, VSIG4, MED21, CRYAB, CLDN4, PCP4, HECTD3, SERPING1, SLC16A1, ARAP2, PGGHG, ITGA2B, SPARCL1, CLU, ITPR1, MAST2, TRAPPC3, CRY1, KIF5C, STK26, CCL5, VCL, SPATA20,
SLC1A1, IGFBP2, NRIP3, ATF3, DHRS7, COL4A1, RAP1B, KRT17, NME4, NFATC3, LSM1, KLHL21, PLBD1, CST7, IL32, KCTD12, LPAR6, PRPH, MSX1, BUD23, ITM2A, TSPAN13, SORBS1
